Gene list: Bisoprolol (hemifumarate)_NCI-H596
Species: Homo sapiens
Database: Harmonizome dataset Tahoe Therapeutics Tahoe 100M Perturbation Atlas
Description: Bisoprolol (hemifumarate) perturbation in NCI-H596 cell line (Tahoe Therapeutics)
Set type: drug perturbation
Association: gene-drug perturbation associations by differential expression of gene following drug perturbation
Measurement: gene expression by RNA-seq

Increased expression (84):
PTMA, GAPDH, VIM, PKM, TMSB10, PABPC1, NKD1, SCD, EZR, SNX9, FLNB, TRIO, HSP90AB1, JMJD1C, EGR1, CANX, PCBP2, SERPINE1, EIF1, AHNAK, PGK1, MACF1, RPS6, ERRFI1, NDRG1,
RPS16, RBM39, PPFIBP1, ITGA6, AREG, KRT8, CDC42BPA, NFAT5, LDHA, FTH1, RPS3, GBE1, RPL23, CSNK1A1, RPLP1, HUWE1, EEF2, IGF2, WASF2, AKAP12, ARHGAP32, TCF7L2, SMYD3, MT2A, BIRC6,
HNRNPK, HSP90AA1, CTNNA1, DCBLD2, FTL, ROBO2, RPS8, LAMB3, ANXA2, SNTB1, RPLP2, UBE2K, ANKHD1, ARFGEF2, LOC112694756, KHDRBS1, MYO5B, LMO7, MBNL1, ATRX, RBM25, MYOF, KAT6B, SETD5, SMG1,
RACK1, YBX3, SND1, RPL37, RPL7, TBC1D8, FAT1, RPL37A, FNDC3B

Decreased expression (85):
PDE10A, EGFR, FN1, PHIP, GPC6, RBPJ, ELL2, ERO1A, GPRC5A, TEAD1, USP34, DST, ENO1, PRKG1, PDPK1, SLTM, TTC17, MYO6, EFNA5, NALF1, KMT2C, EIF4G3, EXT1, BRIP1, ABL2,
CXCL8, HSP90B1, PTK2, MMP12, PPP3CA, MON2, SMURF1, KTN1, PRRC2C, SBF2, DSCAM, UGCG, MCL1, KDM6A, FMNL2, PDE4D, ZNF292, ZFAND3, SLC2A3, UBE2Z, PLOD2, SRRM2, MYO1E, NF1, PRRC2B,
SP100, YEATS2, HERC4, P4HA1, FNIP1, ARHGEF12, RPL17-C18orf32, PHLDA1, LRRFIP1, NPC1, AGAP1, NAV2, TPM4, AFF4, STC1, OGA, YWHAB, IGF2BP2, ASPH, PUM2, MAML2, ARIH1, RPL26, CALM2, GMDS,
STAG2, CARD16, ZBTB20, TPD52, RPL19, TPT1, CDK6, DDX1, ITGB1, CD44
